Organism: Homo sapiens
Source: Enrichr library Sciplex Drug Perturbation Signatures 2025
Set type: genes differentially expressed after treatment with a drug or compound
Resource: https://jaspar.elixir.no/

Up-regulated or higher (500):
ABCC1, ABCC2, ABHD2, ABTB3, ACTN4, ACTR2, ADAM17, ADAM32, ADCY8, ADCY9, AGAP6, AGO2, AHCY, AKR1B10, AKR1C1, ALDH3A1, ALDH3A2, ALDH7A1, ALG8, ANKLE2, ANLN, ANP32A, ANP32B, ANXA1, ANXA2,
AOPEP, AP5M1, AQR, ARHGAP18, ARHGAP21, ARHGAP32, ARID2, ARL4C, ASCC3, ATAD2B, ATF7IP2, ATG13, ATG7, ATL2, AUP1, AURKA, BCAR3, BICDL1, BIRC5, BLTP2, BORCS5, BRCA2, BRIP1, BRIX1, BRWD1,
BZW2, C1QTNF6, CA12, CAB39, CALD1, CAMK2D, CANT1, CARS1, CAVIN1, CBX6, CCND1, CCND3, CD109, CD151, CD58, CD81, CD99L2, CDC123, CDC27, CDC42, CDHR3, CELF1, CEMIP, CENPF, CENPK,
CEP120, CEP128, CERS6, CHAF1A, CHAF1B, CHCHD3, CHD8, CHST11, CIAPIN1, CKAP4, CLASP1, CLIC1, CLPTM1, CLSTN1, CLTC, CMIP, CNKSR3, CNOT6, CNST, CNTLN, COPS9, CPLX2, CSE1L, CSPP1, CTCF,
CTTN, CUX1, CWF19L2, CYP24A1, CYP2S1, CYRIB, DBF4, DCBLD2, DDX11, DDX56, DEK, DENND4C, DGKD, DHX29, DIAPH1, DICER1, DNAJA3, DNAJC7, DOCK10, DPYSL2, DST, DTL, DYNC1H1, EDF1, EDN1,
EEA1, EFL1, EGLN1, EHBP1, EIF3B, EIF4G1, ELOVL6, ENO1, EPB41L1, EPDR1, EREG, ERGIC2, ESPL1, EVA1C, EXOC4, FADS2, FAM13A, FARS2, FARSB, FAT1, FBXO36, FEZ2, FGD6, FMNL2, FNBP1,
FOXK2, FTH1, FTSJ3, GABPB1, GATAD2B, GCLC, GCLM, GLB1, GLI2, GMPS, GNA11, GNAQ, GNB1, GNPDA1, GPC6, GSTP1, GTF3C5, GXYLT1, H3-3B, HCFC1, HDAC3, HDGF, HECW1, HELLS, HIBADH,
HIF1A, HJURP, HMGN3, HNRNPA2B1, HNRNPR, HNRNPU, HSP90AA1, HSPA12A, ID1, IDH3B, IFT81, ILF3, IMMP2L, IP6K1, IQCB1, ITGB1, JOSD2, JUP, KANK1, KCMF1, KCTD1, KDELR1, KDM2A, KIF13A, KIF1B,
KIF21A, KIF5B, KIRREL3, KLF12, KLF16, KLHL18, KLHL22, KMT2E, KNOP1, KPNB1, KRT18, KRT8, KRT81, KTN1, L2HGDH, LATS1, LCOR, LDLR, LHFPL2, LMBR1, LOC112694756, LPIN2, LPP, LRIF1, LRPPRC,
LRRC58, LRRFIP1, LSM5, LUC7L3, MAP1B, MAP3K9, MAP4K5, MAP7, MARCHF6, MARK3, MAVS, MBNL1, MCM7, MCM8, MDN1, MED12, MEGF8, MFF, MFSD6, MGST3, MIB1, MLF2, MLLT3, MMS22L, MORC2,
MORC4, MRPS5, MRTFA, MSRB3, MTMR1, MTR, MTUS1, MUSK, MYADM, MYLK, MYO1B, MYO1E, MZT2A, NAA15, NAA25, NCAPD2, NCKAP1, NDUFA10, NDUFA8, NDUFS1, NEB, NEDD9, NEIL3, NEK8, NIPSNAP1,
NKAP, NMRAL1, NOL4L, NOP56, NOTCH3, NPAS2, NPAT, NR2C2, NRCAM, NRP2, NSMCE2, NSRP1, NT5C3A, NUCKS1, NUP153, NUP155, NUP58, OGDH, OSBP, OSBPL3, OSMR, PA2G4, PALS1, PDE4D, PDIA6,
PDZD8, PEMT, PHGDH, PIGU, PITPNC1, PKM, PLD3, PLD5, PLEC, PLEKHA5, PLEKHB2, PLSCR4, PNN, POLA1, POLE, PON2, POTEF, PPARA, PPFIBP1, PPHLN1, PPM1G, PPP1CA, PPP1R15B, PPP1R9A, PPP2R5E,
PPP3CA, PPP4R3A, PRDX5, PRKAG2, PRKDC, PROC, PROCR, PRR14L, PRRC2B, PRSS3, PRXL2A, PSMA7, PSMD1, PSME4, PTDSS1, PTGES3, PTGR1, PTMA, PTPN14, PTPRA, PTRH2, PYGB, RAB10, RAB33B, RABL2A,
RANBP2, RBFOX2, RBL1, RECQL, RHOA, RHOC, RNASEH1, RNF43, RNFT2, RNPS1, RPGRIP1L, RPL39, RPL8, RPLP2, RPN2, RPS13, RPS2, RPS24, RPS6, RPS6KC1, RRBP1, RRP7A, RSL1D1, RSRC1, RSU1,
RYK, S100A4, SAE1, SAMD4B, SCARA3, SCARB1, SCD, SDC1, SEC16A, SEC23A, SELENOO, SEMA3C, SERPINE1, SERTAD2, SFRP1, SFT2D2, SH3PXD2A, SH3RF1, SHCBP1, SIL1, SLAIN2, SLC10A7, SLC25A2, SLC35F3, SLC38A1,
SLC38A10, SLC7A5, SLCO3A1, SMPD4, SMYD3, SNTB2, SNX13, SNX5, SPATS2, SPCS3, SPTBN1, SQLE, SRBD1, SRP14, SRP72, SRPK1, SRSF3, ST3GAL2, ST3GAL5, ST6GAL2, STAT1, STAT5B, STIP1, STMN1, SUCLG2,
SUMO2, SUZ12, SYNM, TAC4, TAGLN2, TARS1, TASOR2, TASP1, TCF12, TIAL1, TK1, TM4SF1, TM9SF4, TMBIM6, TMED3, TMSB10, TNFAIP8, TNFSF15, TNPO3, TNS3, TOP2A, TOR1AIP2, TRAP1, TRIM28, TRIM33,
TRIOBP, TSEN2, TTC1, TTF1, TUBA1B, TUBB, TUFM, TXNL4A, TXNRD1, UACA, UBE2E2, UBE2O, UBE2S, UBR3, UBTF, UBXN4, UGDH, UGP2, UIMC1, ULK2, UMPS, UQCRC2, USP42, UTP18, UTY,
VEGFB, VPS39, VPS72, VRK1, VRK2, WASHC5, WDHD1, WDR62, WWC1, XPO4, YWHAH, ZBTB43, ZC3H3, ZDHHC5, ZEB1, ZFAND5, ZFP36L1, ZFR, ZFYVE16, ZFYVE21, ZMYND8, ZNF217, ZNF235, ZNF292, ZRANB3

Down-regulated or lower (499):
ABCC3, ABHD18, ABL1, ACTG1, ACTR3, ADAMTS10, ADGRA3, ADGRG6, ADNP, AFF4, AGAP1, AGFG1, AGO3, AGPS, AGTPBP1, AHNAK2, AK1, AKAP10, AKAP12, AKAP13, AKAP9, AKT3, ANK3, ANKRD10, ANXA4,
AREL1, ARHGAP11B, ARHGAP26, ARHGEF28, ARID4B, ASAP1, ASH1L, ASPM, ATG10, ATM, ATP1B1, ATP1B3, ATP2A2, ATP2B1, ATP2B4, ATP5MC2, ATXN1, ATXN2, AUTS2, AVL9, AXL, B4GALT1, BAIAP2L1, BAZ2B, BCAS3,
BCAT2, BIN3, BIRC6, BLVRB, BMPR1B, BOD1L1, BPTF, BRWD3, BTAF1, CAAP1, CACNA1D, CACNA2D1, CAMK1D, CAMKMT, CAMSAP2, CATSPERB, CBR4, CCDC12, CCDC57, CCNI, CD2AP, CD63, CDC42BPA, CDC42EP4, CDH17,
CDK13, CDK5RAP1, CEP112, CHGB, CLASP2, CLDN2, CLIC4, CLIP1, CLU, CMSS1, CNOT10, CNTN1, CNTNAP3, CNTNAP3B, COG5, COL27A1, COL4A4, COL4A5, COP1, CP, CPPED1, CREM, CRIM1, CRK, CSGALNACT1,
CSRP1, CST1, CST3, CSTF3, CTBP2, CUL4A, DAG1, DAPK1, DENND1A, DENND5B, DGKH, DHX32, DIS3L2, DMXL2, DOCK5, DRC8, EBF1, ECPAS, EEF2, EIF3H, EIF5, ELF2, ENAH, ENSA, ERC1,
ETF1, ETNK1, EVL, EXOC6B, EXT2, EZR, FAF1, FAM13B, FAM222B, FANCA, FANCL, FBXL17, FBXO11, FDPS, FGA, FGB, FGFR1, FGG, FHIT, FILIP1, FN1, FNDC3A, FNDC3B, FOCAD, FOSL1,
FOXO3, FPGS, FRAS1, FRMD3, FRMD4A, FTL, FUBP3, GALNT15, GFPT1, GGNBP2, GIT2, GLG1, GOLGB1, GOLM1, GPATCH2L, GPATCH8, GPCPD1, GPHN, GPRC5A, GRAMD1A, GSK3B, GSR, GULP1, HDLBP, HECTD4,
HGD, HIP1, HNRNPC, HNRNPD, HSPA9, HSPB1, IBTK, IGF1R, IGSF1, IL18, ILF2, INTS4, INTS6, IPO7, IREB2, ITFG2, JAG1, KAT2B, KAT6B, KATNIP, KDM4C, KDM5B, KIAA0319L, KIF13B, KIFC3,
KLHDC10, KPNA4, KRIT1, KYAT1, KYNU, LAMP2, LARGE1, LEPROT, LETMD1, LGR4, LGSN, LIMCH1, LITAF, LLGL2, LOC102724023, LONP2, LPAR1, LPGAT1, LRMDA, LTBR, MACROD1, MACROD2, MAML3, MAP4, MAP4K4,
MAPKAPK5, MATN2, MCM9, MDFIC, MDM2, MECP2, MED13L, METAP2, METTL16, MGA, MGAT5, MGST1, MIA2, MICU1, MKLN1, MLPH, MON2, MPRIP, MROH1, MSI2, MTPN, MUC5AC, MUC5B, MYO15B, MYO9A,
MYO9B, N4BP2L2, NAP1L1, NBAS, NCOA1, NCOA2, NCOA3, NCOA7, NCOR1, NDUFAF6, NEK7, NEO1, NFAT5, NPEPPS, NQO1, NR1D2, NRG1, NTRK3, NUMB, OGA, OPA3, OSBPL10, PACS1, PALLD, PAN3,
PAPPA, PARD3, PARM1, PAWR, PBRM1, PCDH9, PCDHB16, PCED1B, PCNX2, PCNX4, PCSK5, PCYOX1, PDCD4, PDE10A, PDE3A, PDE7A, PDE8A, PDLIM5, PDXDC1, PDXK, PER2, PERP, PHF21A, PHKB, PHLPP1,
PHYKPL, PIAS1, PICALM, PIGL, PIGM, PIK3C2A, PIKFYVE, PITPNA, PKN1, PKN2, PKP4, PLAUR, PLCB1, PLEKHH2, PLIN4, PMEPA1, POLR2A, POM121, PPFIA1, PPIA, PRDX1, PREPL, PRICKLE2, PRKCE, PRPF8,
PSEN1, PSMB3, PTPN12, PTPRJ, PUM1, PXMP2, QRICH1, R3HDM2, RAB11FIP3, RAB1A, RAB5A, RABGAP1L, RAD23B, RALGAPA1, RAP1GAP2, RB1CC1, RBFOX3, RBM25, RBM39, RBM47, RBM6, RC3H1, RCOR1, RELCH, RHPN2,
RILPL1, RIOK3, RIOX2, RLF, RNASE12, RNF103-CHMP3, RNF149, ROCK1, RPAP2, RPH3AL, RPL12, RPL13A, RPL18, RPL29, RPL32, RPN1, RPRD2, RPS11, RPS19, RPS29, RPS3, RPS6KA3, RPS9, RPSA, RPTOR,
RSL24D1, RTN3, SCAF1, SCAPER, SCN9A, SEC24D, SEC31A, SEL1L3, SEMA3A, SERINC5, SGMS1, SH3D19, SIPA1L3, SKIL, SLC12A2, SLC22A3, SLC25A16, SLC25A21, SLC35B4, SLC36A4, SLC39A11, SLTM, SMAD3, SMC1A, SMC6,
SMCHD1, SMG1, SMIM14, SNAP25, SNX1, SOS1, SOS2, SPAG1, SPAG9, SPG11, SPIRE1, SPPL3, SQSTM1, SREBF2, SRPK2, SRRM2, ST3GAL3, STAT3, STX8, SYT1, TACC2, TANC1, TANC2, TAOK1, TBC1D8,
TBCA, TBL1XR1, TBX18, TECPR2, TENT2, TFAP2A, TFCP2, TFPI, TGFBR2, TGOLN2, THRAP3, THSD4, THSD7A, TIMP1, TM9SF3, TMEM117, TMEM87B, TMOD3, TNKS, TNPO1, TNRC6B, TOP1, TPM4, TPT1, TRIM37,
TRIO, TRPC4AP, TRPM7, TTC28, TTC7A, TUBGCP5, TXN2, UBE2D2, UBE2R2, UBE4A, UBE4B, UBXN2A, UHRF2, URI1, USP32, USP36, USP45, VASP, VCAN, VCP, VEZT, VMP1, VPS13A, VPS13C, VPS8,
VSIG10, WDR35, WWC2, WWP1, XPO1, YIPF4, YWHAE, YWHAZ, ZBTB20, ZC3H18, ZDHHC21, ZDHHC9, ZFAND3, ZFAND6, ZMYM2, ZNF106, ZNF254, ZNF518A, ZNRF1, ZSCAN5A, ZSWIM5, ZSWIM6, ZSWIM7, ZWILCH

Set: A549 ENTINOSTAT 10NM 24H
